Organism: Homo sapiens
Source: Enrichr library LINCS L1000 Chem Pert
Set type: genes differentially expressed after treatment with a drug or compound
Resource: https://clue.io/

Up-regulated or higher (84):
ACTB, ADA, ADD3, ADGRE5, ADK, AKAP13, AOX1, APEX1, APOC1, ARID1A, ATN1, ATP2B1, ATP2B3, BET1, BTN3A2, CA3, CA4, CAPRIN1, CASP6, CAV2, CDC14A, CDK8, CFAP68, CHD5, CNOT6,
CRIPT, CTTN, CUL4B, CYP2E1, CYP4A11, DICER1, DKFZP434A062, DTNA, DUSP22, EAF2, EI24, ERLIN1, ETV2, EXT2, FDFT1, FOXO3, FUS, FZR1, GAR1, GNL3L, GOLGA2, GYG2, HAVCR1, HDAC6, HIC2,
HSPA1L, HTR3A, HTR5A, IL22RA1, INTS9, KCNN4, KNL1, KRT31, KRT4, LDLRAP1, LMX1B, MAP2K2, MEIS3P1, MISP, MRPL15, MT1G, MTMR7, NBR1, NCR3, NRIP3, NRP1, POU4F2, PPFIBP2, PPIA, PPP1CA,
PPP2R5D, PTPN21, PWP1, TAF4, TBC1D1, TCF12, XK, ZNF821, ZNF83

Down-regulated or lower (78):
ABCG1, ABHD2, ACTB, ADCK2, ADCY1, AKR1C1, ALDH6A1, ALDOB, ALOX15B, AMD1, APBA2, APC2, APOOL, ASB4, ATP2B4, ATP5MG, ATP6V0A1, ATP6V1D, BAD, BAHD1, C2CD2, CACFD1, CALML4, CASK, CCL8,
CD55, CD86, CDC6, CDHR1, CDK2, CDKL5, CES3, CIAPIN1, CIB2, CROCC, DAXX, DEGS1, DUSP3, E2F3, EIF4EBP1, ERLIN1, ESS2, FBXW7, FCAR, FKBP4, FLJ11292, GARNL3, GATA3, GFI1B, GGTLC2,
GNAQ, GRID2, GRIN2C, HMBS, IKBKE, LAGE3, MAPK13, MAPKBP1, ME2, MYL9, NOP14-AS1, NRF1, OXCT1, REX1BD, RFNG, SACK1E, SEC22B, SLC1A4, SMC4, SNCA, ST3GAL5, ST7, STAT5B, TIMM17B, TMEM109,
VPS51, WASHC3, ZC2HC1C

Gene list: CPC014 MCF7 24H-BRD-K63068307-10.0
